6hr carboplatin
Rattus norvegicus, Enrichr library TG GATES 2020

Set type: genes differentially expressed in rat or human cells and tissues after a compound
Resource: https://toxico.nibiohn.go.jp/english/

Genes (73):
- Spring1 (SREBF pathway regulator in golgi 1)
- B4galnt1 (beta-1,4-N-acetyl-galactosaminyl transferase 1)
- Gbp2 (guanylate binding protein 2)
- Plcb1 (phospholipase C beta 1)
- Gfra1 (GDNF family receptor alpha 1)
- Nusap1 (nucleolar and spindle associated protein 1)
- Rhob (ras homolog family member B)
- Sgk1 (serum/glucocorticoid regulated kinase 1)
- Nufip2 (nuclear FMR1 interacting protein 2)
- Mid1ip1 (MID1 interacting protein 1)
- Proser2 (proline and serine rich 2)
- Sorl1 (sortilin related receptor 1)
- Cdc73 (cell division cycle 73)
- Fcgr3a (Fc gamma receptor 3A)
- Anxa3 (annexin A3)
- Map2k6 (mitogen-activated protein kinase kinase 6)
- Bhlhe40 (basic helix-loop-helix family, member e40)
- Mybl1 (MYB proto-oncogene like 1)
- Thrb (thyroid hormone receptor beta)
- Tmem140 (transmembrane protein 140)
- Cdc42ep4 (CDC42 effector protein 4)
- Cd200r1l (CD200 receptor 1-like)
- Klf12 (KLF transcription factor 12)
- Mdh1 (malate dehydrogenase 1)
- Rab30 (RAB30, member RAS oncogene family)
- Arl4a (ARF like GTPase 4A)
- Ip6k2 (inositol hexakisphosphate kinase 2)
- Sdc4 (syndecan 4)
- Pcmtd1 (protein-L-isoaspartate (D-aspartate) O-methyltransferase domain containing 1)
- LOC100910973 (uncharacterized LOC100910973)
- Pds5b (PDS5 cohesin associated factor B)
- Esrrg (estrogen-related receptor gamma)
- Pde4b (phosphodiesterase 4B)
- Cybb (cytochrome b-245 beta chain)
- Irx1 (iroquois homeobox 1)
- Cnksr3 (Cnksr family member 3)
- Gadd45g (growth arrest and DNA-damage-inducible, gamma)
- Ilf3 (interleukin enhancer binding factor 3)
- Slfn2 (schlafen family member 2)
- Arl15 (ARF like GTPase 15)
- Fabp4 (fatty acid binding protein 4)
- Acot4 (acyl-CoA thioesterase 4)
- Lgals3bp (galectin 3 binding protein)
- Arhgap26 (Rho GTPase activating protein 26)
- Ly75 (lymphocyte antigen 75)
- LOC100910424 (uncharacterized LOC100910424)
- Veph1 (ventricular zone expressed PH domain-containing 1)
- Zfp367 (zinc finger protein 367)
- Gramd4 (GRAM domain containing 4)
- Reln (reelin)
- Spink1 (serine peptidase inhibitor, Kazal type 1)
- Cdkn1a (cyclin-dependent kinase inhibitor 1A)
- Igf2bp3 (insulin-like growth factor 2 mRNA binding protein 3)
- Id2 (inhibitor of DNA binding 2)
- Mindy2 (MINDY lysine 48 deubiquitinase 2)
- Wsb1 (WD repeat and SOCS box-containing 1)
- Ifit2 (interferon-induced protein with tetratricopeptide repeats 2)
- Lpin1 (lipin 1)
- Txnrd1 (thioredoxin reductase 1)
- Cttnbp2nl (CTTNBP2 N-terminal like)
- Tnfrsf1b (TNF receptor superfamily member 1B)
- Reps2 (RALBP1 associated Eps domain containing 2)
- Itpr1 (inositol 1,4,5-trisphosphate receptor, type 1)
- Syf2 (SYF2 pre-mRNA-splicing factor)
- Irf2bp2 (interferon regulatory factor 2 binding protein 2)
- Ly6e (lymphocyte antigen 6 family member E)
- Enc1 (ectodermal-neural cortex 1)
- Slc25a25 (solute carrier family 25 member 25)
- Nmnat3 (nicotinamide nucleotide adenylyltransferase 3)
- Lgals3 (galectin 3)
- Drgx (dorsal root ganglia homeobox)
- Zfp275 (zinc finger protein 275)
- Npas2 (neuronal PAS domain protein 2)
